CPC009 A549 24H-BRD-K02458594-10.0
Homo sapiens, Enrichr library LINCS L1000 Chem Pert

Set type: genes differentially expressed after treatment with a drug or compound
Resource: https://clue.io/

Up-regulated or higher (45):
HINT1, EML3, PPP6R1, CDK5RAP3, BNIP3, ARHGAP25, KIF14, CETN3, CLCNKB, KRT31, NCKAP1, LYRM1, ARF6, VIPAS39, CNPPD1, TDRD3, NPRL3, PRDM2, GPR161, GMFB, COL10A1, RPL23AP7, ITM2B, NFIB, AP3S2,
ITPK1, FMR1, PAPPA2, SH3BP5, KCNN2, NOP14-AS1, NRXN2, CD86, IDS, HGS, KIRREL1, SOX4, ATP8B2, CASQ2, CD8A, GNA11, RASA1, VCL, CYP3A43, TRIM3

Down-regulated or lower (105):
MTCL1, PLA2G4A, FEZ2, CLOCK, CD24, CLEC11A, FBXO9, DNAJC4, COL8A1, ANKRD12, SCRN1, TCEA2, DNTTIP2, LAGE3, ABCC6, DOCK6, ADM, NPRL2, PUM2, GNAS, EHMT1, DCPS, ARID4B, LIN7A, CDC14A,
PTGDR, EPM2A, STX1A, NFE2L2, RAC2, ATP2B1, ADAM28, PRB1, IQGAP1, CCL5, CXCR4, BCKDK, RXYLT1, DDX27, CNOT4, RAB3GAP1, DNAH17, REX1BD, DPT, RBM15B, AAK1, DNAJC12, CRY2, EPHB3, EP300,
HLTF, PROM1, CALM1, CCDC6, AOAH, AP1S1, FRZB, APOOL, ACAP1, DEPDC1, HMBS, GAS1, FTSJ1, TMEM109, DYNLL1, AGPAT1, DHRS2, LDAH, IL1B, AOX1, ATG9A, ARTN, BCAN, CREB3L1, NSUN6,
PSME2, DPM3, ATP6V1C1, NRCAM, AKAP13, ABCG1, CHN2, TOP2A, DTX3, HLF, CMPK1, CYB5B, FSTL3, DMP1, PRDX6, BLVRA, ADSL, ATP5F1D, KCND2, EIF4B, BLCAP, BZW1, ANK2, TUBB2A, ARFGEF1,
NUP93, BCL10, LAMA3, KHDC4, DNAJC6
